Organism: Mus musculus (genes given as human orthologs)
Source: ChEA3 benchmark signatures
Content: genes that go down after a single transcription factor is knocked out, knocked down or overexpressed (GEO study)

Genes (93):
- CXCL9 (C-X-C motif chemokine ligand 9)
- SOX11 (SRY-box transcription factor 11)
- ADAM28 (ADAM metallopeptidase domain 28)
- CHST4 (carbohydrate sulfotransferase 4)
- TRIM29 (tripartite motif containing 29)
- MAP3K6 (mitogen-activated protein kinase kinase kinase 6)
- SPAG11B (sperm associated antigen 11B)
- TNR (tenascin R)
- AGR3 (anterior gradient 3, protein disulphide isomerase family member)
- PYHIN1 (pyrin and HIN domain family member 1)
- TRAV12-2 (T cell receptor alpha variable 12-2)
- COL4A6 (collagen type IV alpha 6 chain)
- AHSP (alpha hemoglobin stabilizing protein)
- CST8 (cystatin 8)
- MCM6 (minichromosome maintenance complex component 6)
- DEFA3 (defensin alpha 3)
- SFN (stratifin)
- UNC5A (unc-5 netrin receptor A)
- MIR499A (microRNA 499a)
- GLP1R (glucagon like peptide 1 receptor)
- ADAMDEC1 (ADAM like decysin 1)
- MYRIP (myosin VIIA and Rab interacting protein)
- ATF3 (activating transcription factor 3)
- AZGP1 (alpha-2-glycoprotein 1, zinc-binding)
- ZBTB16 (zinc finger and BTB domain containing 16)
- PTTG1 (PTTG1 regulator of sister chromatid separation, securin)
- RAB6B (RAB6B, member RAS oncogene family)
- SERINC2 (serine incorporator 2)
- SPINK2 (serine peptidase inhibitor Kazal type 2)
- TBATA (thymus, brain and testes associated)
- SERPINB10 (serpin family B member 10)
- ADGRE4P (adhesion G protein-coupled receptor E4, pseudogene)
- CCL5 (C-C motif chemokine ligand 5)
- ALB (albumin)
- DEFA6 (defensin alpha 6)
- SCGB1C1 (secretoglobin family 1C member 1)
- FANCA (FA complementation group A)
- NXPE2 (neurexophilin and PC-esterase domain family member 2)
- TCEA3 (transcription elongation factor A3)
- SPP1 (secreted phosphoprotein 1)
- GPNMB (glycoprotein nmb)
- GMCL2 (germ cell-less 2, spermatogenesis associated)
- RAET1E (retinoic acid early transcript 1E)
- FN1 (fibronectin 1)
- CRNDE (colorectal neoplasia differentially expressed)
- SULT1D1P (sulfotransferase family 1D member 1, pseudogene)
- OOEP (oocyte expressed protein)
- SMPDL3B (sphingomyelin phosphodiesterase acid like 3B)
- VWF (von Willebrand factor)
- CD300LG (CD300 molecule like family member g)
- CYP26B1 (cytochrome P450 family 26 subfamily B member 1)
- SYT14 (synaptotagmin 14)
- HAMP (hepcidin antimicrobial peptide)
- CDA (cytidine deaminase)
- KRTAP5-3 (keratin associated protein 5-3)
- ITGA9 (integrin subunit alpha 9)
- NEK2 (NIMA related kinase 2)
- DRC12 (dynein regulatory complex subunit 12 homolog)
- CLEC4E (C-type lectin domain family 4 member E)
- CCN1 (cellular communication network factor 1)
- SPRR1A (small proline rich protein 1A)
- MIR301B (microRNA 301b)
- GZMK (granzyme K)
- CNTN1 (contactin 1)
- APOC2 (apolipoprotein C2)
- MIR200B (microRNA 200b)
- SLC25A19 (solute carrier family 25 member 19)
- KRTAP20-2 (keratin associated protein 20-2)
- CNGA2 (cyclic nucleotide gated channel subunit alpha 2)
- MIR505 (microRNA 505)
- B3GNT3 (UDP-GlcNAc:betaGal beta-1,3-N-acetylglucosaminyltransferase 3)
- CCL17 (C-C motif chemokine ligand 17)
- GDPD2 (glycerophosphodiester phosphodiesterase domain containing 2)
- CCL19 (C-C motif chemokine ligand 19)
- CD300E (CD300e molecule)
- BPIFA1 (BPI fold containing family A member 1)
- SLC4A1 (solute carrier family 4 member 1 (Diego blood group))
- DISP2 (dispatched RND transporter family member 2)
- JAK3 (Janus kinase 3)
- NXPE4 (neurexophilin and PC-esterase domain family member 4)
- ASAH1 (N-acylsphingosine amidohydrolase 1)
- TREML4 (triggering receptor expressed on myeloid cells like 4)
- SLC6A2 (solute carrier family 6 member 2)
- CALML4 (calmodulin like 4)
- LYPD2 (LY6/PLAUR domain containing 2)
- CD300LD (CD300 molecule like family member d)
- PLCXD3 (phosphatidylinositol specific phospholipase C X domain containing 3)
- PPBP (pro-platelet basic protein)
- PCP4L1 (Purkinje cell protein 4 like 1)
- SH3BGRL3 (SH3 domain binding glutamate rich protein like 3)
- SASH3 (SAM and SH3 domain containing 3)
- CDHR3 (cadherin related family member 3)
- FMO3 (flavin containing dimethylaniline monoxygenase 3)

Experiment: FOSL1 KO MOUSE GSE43695 CREEDSID GENE 429 DOWN
